LJP006 A549 24H-selumetinib-0.37
Homo sapiens, Enrichr library LINCS L1000 Chem Pert

Set type: genes differentially expressed after treatment with a drug or compound
Resource: https://clue.io/

Up-regulated or higher (88):
- ADD3 (adducin 3)
- ADGRG1 (adhesion G protein-coupled receptor G1)
- AHNAK (AHNAK nucleoprotein)
- AHNAK2 (AHNAK nucleoprotein 2)
- ALDH5A1 (aldehyde dehydrogenase 5 family member A1)
- ANXA4 (annexin A4)
- BLNK (B cell linker)
- BST2 (bone marrow stromal cell antigen 2)
- C1RL (complement C1r subcomponent like)
- CDKN1C (cyclin dependent kinase inhibitor 1C)
- CLU (clusterin)
- COL1A1 (collagen type I alpha 1 chain)
- CRIM1 (cysteine rich transmembrane BMP regulator 1)
- CRIP1 (cysteine rich protein 1)
- CRYAB (crystallin alpha B)
- CTTN (cortactin)
- CX3CL1 (C-X3-C motif chemokine ligand 1)
- CXCL13 (C-X-C motif chemokine ligand 13)
- CYP4B1 (cytochrome P450 family 4 subfamily B member 1)
- DAB2 (DAB adaptor protein 2)
- DAPK1 (death associated protein kinase 1)
- DEPP1 (DEPP autophagy regulator 1)
- DKK3 (dickkopf Wnt signaling pathway inhibitor 3)
- DMAC2L (distal membrane arm assembly component 2 like)
- DSP (desmoplakin)
- EFHD1 (EF-hand domain family member D1)
- EFNA1 (ephrin A1)
- EPS8L2 (EPS8 signaling adaptor L2)
- ERBB2 (erb-b2 receptor tyrosine kinase 2)
- F13A1 (coagulation factor XIII A chain)
- FLI1 (Fli-1 proto-oncogene, ETS transcription factor)
- FOXO1 (forkhead box O1)
- FUCA1 (alpha-L-fucosidase 1)
- GABARAPL1 (GABA type A receptor associated protein like 1)
- GADD45B (growth arrest and DNA damage inducible beta)
- GDPD5 (glycerophosphodiester phosphodiesterase domain containing 5)
- GPR137B (G protein-coupled receptor 137B)
- GPX4 (glutathione peroxidase 4)
- GRAMD2B (GRAM domain containing 2B)
- GSTA1 (glutathione S-transferase alpha 1)
- HMOX1 (heme oxygenase 1)
- HOXA5 (homeobox A5)
- HOXC6 (homeobox C6)
- IGFBP7 (insulin like growth factor binding protein 7)
- IL32 (interleukin 32)
- KRT14 (keratin 14)
- KRT15 (keratin 15)
- KRT17 (keratin 17)
- KRT5 (keratin 5)
- KRT6B (keratin 6B)
- KRT7 (keratin 7)
- LAMA3 (laminin subunit alpha 3)
- MAF (MAF bZIP transcription factor)
- MAP7 (microtubule associated protein 7)
- MATN2 (matrilin 2)
- MET (MET proto-oncogene, receptor tyrosine kinase)
- NFIL3 (nuclear factor, interleukin 3 regulated)
- NNMT (nicotinamide N-methyltransferase)
- OPTN (optineurin)
- PDCD4 (programmed cell death 4)
- PDGFA (platelet derived growth factor subunit A)
- PDZK1 (PDZ domain containing 1)
- PDZK1IP1 (PDZK1 interacting protein 1)
- PXDN (peroxidasin)
- RAB11FIP1 (RAB11 family interacting protein 1)
- RAB40B (RAB40B, member RAS oncogene family)
- RASGRP1 (RAS guanyl releasing protein 1)
- RBM47 (RNA binding motif protein 47)
- RNASE4 (ribonuclease A family member 4)
- RRAGC (Ras related GTP binding C)
- S100A2 (S100 calcium binding protein A2)
- SCGB2A2 (secretoglobin family 2A member 2)
- SCNN1A (sodium channel epithelial 1 subunit alpha)
- SCPEP1 (serine carboxypeptidase 1)
- SELENOP (selenoprotein P)
- SERPINB5 (serpin family B member 5)
- SERPINE1 (serpin family E member 1)
- SIDT2 (SID1 transmembrane family member 2)
- SLC7A7 (solute carrier family 7 member 7)
- SPARC (secreted protein acidic and cysteine rich)
- STAT3 (signal transducer and activator of transcription 3)
- TNS3 (tensin 3)
- TPM2 (tropomyosin 2)
- TRIM22 (tripartite motif containing 22)
- TUBA1A (tubulin alpha 1a)
- UCP2 (uncoupling protein 2)
- VAT1 (vesicle amine transport 1)
- YPEL5 (yippee like 5)

Down-regulated or lower (47):
- TFPI2 (tissue factor pathway inhibitor 2)
- NRCAM (neuronal cell adhesion molecule)
- IFRD2 (interferon related developmental regulator 2)
- ODC1 (ornithine decarboxylase 1)
- TMEM158 (transmembrane protein 158)
- CXCL5 (C-X-C motif chemokine ligand 5)
- SYT1 (synaptotagmin 1)
- TPBG (trophoblast glycoprotein)
- RGS2 (regulator of G protein signaling 2)
- TSPAN8 (tetraspanin 8)
- BCHE (butyrylcholinesterase)
- ETV1 (ETS variant transcription factor 1)
- SPRY4 (sprouty RTK signaling antagonist 4)
- CTNNAL1 (catenin alpha like 1)
- SPRED2 (sprouty related EVH1 domain containing 2)
- TRIB2 (tribbles pseudokinase 2)
- TPSAB1 (tryptase alpha/beta 1)
- CLGN (calmegin)
- QDPR (quinoid dihydropteridine reductase)
- TNFRSF21 (TNF receptor superfamily member 21)
- PHLDA1 (pleckstrin homology like domain family A member 1)
- ETV5 (ETS variant transcription factor 5)
- CYTL1 (cytokine like 1)
- CXCL8 (C-X-C motif chemokine ligand 8)
- NIBAN1 (niban apoptosis regulator 1)
- CXCL1 (C-X-C motif chemokine ligand 1)
- EPHA2 (EPH receptor A2)
- RND3 (Rho family GTPase 3)
- PDSS1 (decaprenyl diphosphate synthase subunit 1)
- KLK11 (kallikrein related peptidase 11)
- FOSL1 (FOS like 1, AP-1 transcription factor subunit)
- H2AX (H2A.X variant histone)
- RTN1 (reticulon 1)
- CENPE (centromere protein E)
- PCSK1 (proprotein convertase subtilisin/kexin type 1)
- ST3GAL5 (ST3 beta-galactoside alpha-2,3-sialyltransferase 5)
- ALDH1A3 (aldehyde dehydrogenase 1 family member A3)
- PLAC8 (placenta associated 8)
- PMAIP1 (phorbol-12-myristate-13-acetate-induced protein 1)
- MFAP4 (microfibril associated protein 4)
- RAP1GAP (RAP1 GTPase activating protein)
- DKK1 (dickkopf Wnt signaling pathway inhibitor 1)
- STEAP1 (STEAP family member 1)
- SPRY2 (sprouty RTK signaling antagonist 2)
- ID1 (inhibitor of DNA binding 1)
- PITPNC1 (phosphatidylinositol transfer protein cytoplasmic 1)
- CCND1 (cyclin D1)
